Organism: Homo sapiens
Source: Harmonizome dataset CM4AI KOLF21J CRISPRi Gene Perturbation Atlas
Set type: gene perturbation
Association: gene-gene perturbation associations by differential expression of gene A following perturbation of gene B
Measurement: gene expression by RNA-seq

Increased expression (254):
PTH1R CTSF SERTAD3 SLC46A3 SPINT3 ABCA13 GSTT4 FLI1 BCO1 ANKRD33 ASB12 ATRX RPL6 MS4A4E PRM1 H4C12 MTTP GABRD TMEM233 MOV10L1 ALG10B ARL9 CREB3L3 LGALS2 PHOX2A
LY96 ANGPTL8 XCL1 PAX8 KCNJ2 CBY2 ALDH8A1 RNASE6 SIRPB2 IL5RA FCGR3B NECTIN4 GIMAP4 C8orf48 AADACL4 SKOR2 PTGFR RIMBP2 EVPL SMIM5 KCNE2 MEIKIN MPL CX3CR1 PLAAT2
SHE HEPHL1 EDDM3A GNAT3 ASB10 ACY3 TERB1 GPR20 ADAD2 CLEC14A CA6 ABCG5 COPZ2 BDKRB1 VN1R2 OLAH MAG FOXC1 GNPDA2 CD300LF ATP13A4 HBG2 TBX22 SIM1 TLR4
PDE1B FAM228A ZNF607 OSTN OR1C1 GDF6 PTH ADIG MS4A13 CYP2C9 SLC22A16 ACR MS4A4A NEK1 ADGRE1 SERPINA11 CD14 CYP2E1 MUC6 WNT3A DGAT2L6 SCGN COLEC10 NPAP1 WEE2
TMPRSS11F SLC6A18 ENPP7 CD274 AVPR1A OSBPL1A NAPSA NKAPL OSGIN1 CLEC2A CCDC152 FSCB PKDREJ CD8B2 IFITM5 ISL1 IL19 CDK20 TTC16 KLK9 TBX1 FAM163A DUOX2 LRRC46 SMIM43
NOG OXGR1 OR56A3 NLRC3 LRTM2 CTAGE15 DAPK1 SMIM23 ABCA8 VSTM1 GPR143 GPR142 KCNA5 DRC5 LMX1B LRRN4 C22orf31 SLC17A6 GOLGA8J GOLGA8K ACTR3B CIMAP1A KRTAP5-10 RRM2 HTR1B
GDPD3 PRSS38 PRSS33 GPR62 MDFIC2 SLC38A3 MYH7B NLRP14 APOD SNTN C9orf57 LPAR5 ACKR1 LPO FAM25G MAEL SLC7A4 GMNC MT1A CCNO AQP10 CLEC20A CD8A GALNT15 OXER1
CHRDL2 DEFB131A KRT14 PMP2 KCNJ15 GALNT5 NUTM2B VWC2L TBC1D26 SLFN12L TSPAN32 SYNC MAST3 RBM6 WDR37 PI4K2A GPATCH2L IL3RA COL11A2 PPP1R3E GLB1 DIAPH3 CENPE TMCO6 ELMO1
SHLD3 TRAF3IP3 LRRC37A2 UPF3A SDHAF4 SPTY2D1 PAFAH1B3 POLL CAV3 OLFM2 RTN4RL2 RANBP17 NPM2 BTF3L4 GNPDA1 SMYD3 RPLP0 GPSM2 SLC16A12 SPEN CEPT1 YIPF2 TMEM130 NNT MTERF1
PAFAH2 ITGA3 LRP1 CLTC NRXN3 SLC38A4 FANCM SPATA2 KANK4 WDR43 CCDC61 LDHAL6A BTAF1 BORCS8 SYNPO SART3 NBEA GPR160 MFNG GPC5 CDC42BPA IQCE CNTNAP2 COPB1 XKR5
NSD2 MGA MIB1 PPFIBP1

Decreased expression (112):
- SPATA32 (spermatogenesis associated 32)
- ZNF584 (zinc finger protein 584)
- DIAPH2 (diaphanous related formin 2)
- ELMOD1 (ELMO domain containing 1)
- DENND1B (DENN domain containing 1B)
- CUBN (cubilin)
- PON3 (paraoxonase 3)
- MTMR2 (myotubularin related protein 2)
- EGFL6 (EGF like domain multiple 6)
- PRH1-TAS2R14 (PRH1-TAS2R14 readthrough)
- KHDRBS1 (KH RNA binding domain containing, signal transduction associated 1)
- CPNE1 (copine 1)
- AIM2 (absent in melanoma 2)
- TAF3 (TATA-box binding protein associated factor 3)
- TRIB3 (tribbles pseudokinase 3)
- SPDYE12 (speedy/RINGO cell cycle regulator family member E12)
- ZNF414 (zinc finger protein 414)
- NFYC (nuclear transcription factor Y subunit gamma)
- DPH5 (diphthamide biosynthesis 5)
- MYL9 (myosin light chain 9)
- TSC2 (TSC complex subunit 2)
- AGO1 (argonaute RISC component 1)
- RAB5IF (RAB5 interacting factor)
- LTB4R (leukotriene B4 receptor)
- RGN (regucalcin)
- ATG9A (autophagy related 9A)
- SRSF2 (serine and arginine rich splicing factor 2)
- KIF1C-AS1 (KIF1C antisense RNA 1)
- OAS3 (2'-5'-oligoadenylate synthetase 3)
- KIAA1755 (KIAA1755)
- TMEM229A (transmembrane protein 229A)
- CPLANE2 (ciliogenesis and planar polarity effector complex subunit 2)
- IRF2-DT (IRF2 divergent transcript)
- POM121L2 (POM121 transmembrane nucleoporin like 2)
- ACSL6 (acyl-CoA synthetase long chain family member 6)
- CSAG3 (CSAG family member 3)
- MYOT (myotilin)
- TPTE (transmembrane phosphatase with tensin homology)
- AGL (amylo-alpha-1,6-glucosidase and 4-alpha-glucanotransferase)
- ALK (ALK receptor tyrosine kinase)
- RNF39 (ring finger protein 39)
- PLGLB2 (plasminogen like B2)
- IL17REL (interleukin 17 receptor E like)
- TMEM132D (transmembrane protein 132D)
- SLC47A2 (solute carrier family 47 member 2)
- ALLC (allantoicase)
- FCER1G (Fc epsilon receptor Ig)
- MRPL22 (mitochondrial ribosomal protein L22)
- SIKE1 (suppressor of IKBKE 1)
- AFG2B (AAA ATPase AFG2B)
- VPS45 (vacuolar protein sorting 45 homolog)
- CIB1 (calcium and integrin binding 1)
- DENND2C (DENN domain containing 2C)
- LRP4 (LDL receptor related protein 4)
- CHURC1 (churchill domain containing 1)
- WNT5A (Wnt family member 5A)
- ZNF469 (zinc finger protein 469)
- ELL3 (elongation factor for RNA polymerase II 3)
- PLAC1 (placenta associated 1)
- GABRQ (gamma-aminobutyric acid type A receptor subunit theta)
- CHST2 (carbohydrate sulfotransferase 2)
- CENPN (centromere protein N)
- PDCL (phosducin like)
- SMG9 (SMG9 nonsense mediated mRNA decay factor)
- PPP1R3D (protein phosphatase 1 regulatory subunit 3D)
- C3orf49 (chromosome 3 open reading frame 49)
- DGAT2 (diacylglycerol O-acyltransferase 2)
- AIFM1 (apoptosis inducing factor mitochondria associated 1)
- RORA (RAR related orphan receptor A)
- FERRY3 (FERRY endosomal RAB5 effector complex subunit 3)
- LRFN5 (leucine rich repeat and fibronectin type III domain containing 5)
- ICOSLG (inducible T cell costimulator ligand)
- POLR2C (RNA polymerase II subunit C)
- PFDN6 (prefoldin subunit 6)
- GAL3ST1 (galactose-3-O-sulfotransferase 1)
- LRRC57 (leucine rich repeat containing 57)
- H3-3B (H3.3 histone B)
- PARP1 (poly(ADP-ribose) polymerase 1)
- TPM1 (tropomyosin 1)
- NBPF19 (NBPF member 19)
- NT5C (5', 3'-nucleotidase, cytosolic)
- MYT1 (myelin transcription factor 1)
- RBCK1 (RANBP2-type and C3HC4-type zinc finger containing 1)
- SMPD4 (sphingomyelin phosphodiesterase 4)
- SPRY4 (sprouty RTK signaling antagonist 4)
- FAABTP (fatty acid amide binding transmembrane protein)
- PCNX4 (pecanex 4)
- C11orf96 (chromosome 11 open reading frame 96)
- PPHLN1 (periphilin 1)
- ETFA (electron transfer flavoprotein subunit alpha)
- MSRB3 (methionine sulfoxide reductase B3)
- FXR2 (FMR1 autosomal homolog 2)
- COA6 (cytochrome c oxidase assembly factor 6)
- GPR34 (G protein-coupled receptor 34)
- ELOVL2 (ELOVL fatty acid elongase 2)
- BATF3 (basic leucine zipper ATF-like transcription factor 3)
- RFPL2 (ret finger protein like 2)
- SATL1 (spermidine/spermine N1-acetyl transferase like 1)
- METTL27 (methyltransferase like 27)
- TMEM209 (transmembrane protein 209)
- TACO1 (translational activator of cytochrome c oxidase I)
- CLTB (clathrin light chain B)
- ATG5 (autophagy related 5)
- OSGIN2 (oxidative stress induced growth inhibitor family member 2)
- HIGD2A (HIG1 hypoxia inducible domain family member 2A)
- SLC41A1 (solute carrier family 41 member 1)
- MID2 (midline 2)
- PRSS3 (serine protease 3)
- RASGRF2 (Ras protein specific guanine nucleotide releasing factor 2)
- ABCA3 (ATP binding cassette subfamily A member 3)
- DNAJC10 (DnaJ heat shock protein family (Hsp40) member C10)
- XPOT (exportin for tRNA)

Gene set: ELMOD2
ELMO/CED-12 domain containing 2. This gene encodes one of six engulfment and motility (ELMO) domain-containing proteins. This gene is thought to play a role in antiviral responses. Mutations in this gene may be involved in the cause of familial idiopathic pulmonary fibrosis. [provided by RefSeq, Sep 2010] (NCBI Entrez Gene Database, 255520)
